Organism: Homo sapiens
Source: CM4AI KOLF21J CRISPRi Gene Perturbation Atlas, Harmonizome

Up-regulated genes (347):
DNAAF19 HLA-DOB OR52N2 PAG1 GATA1 GJA4 CMKLR2 TLR5 CEBPA SEMA4F CD27 UBASH3B ARF3 KRT80 WBP11 CASKIN1 ZBTB16 DENND2D PRDM6 F2 SLC6A7 ADAM21 SMIM17 CYP4X1 CDAN1
CUBN UPK2 CASZ1 TEKT3 PDZD7 DRD5 SKIDA1 VWC2L PLCXD3 TDRD1 HSD11B1 PXDC1 PPDPFL PRRG2 ACY3 GDPD5 MORN4 VCAM1 KIF4B GEM PRRG3 CPLX4 EYA3 RPS6KA2 AMOTL2
CLEC7A CCDC74B APOH SHISA4 ZNF346 SPACA5 RNF111 NRTN C22orf31 PABPC1L2B FGF20 ACTL6B PTK6 INSYN1 CFAP43 PYGL MYOM3 VSTM4 MAB21L1 SLC6A3 GABRA2 C8G PABPC4L PAM CLEC4C
PLA2G15 GJB5 SYNE3 IGFBP7 SPDYE6 NEK10 ATOH7 ZNF70 CARD14 POU2AF3 SDR42E1 GAD1 KCNF1 PRR19 TBX1 PRSS54 ECHDC3 BOLL GABRR1 DSC1 HTR1B LIX1 KLK5 DDTL ANKH
DNAI1 ARL9 SLC5A10 RASGRP3 NECTIN3 PIK3R6 CDH5 JPT1 SLF2 ENKUR ADORA1 AMPH ZNF324 CPED1 SEC24C ICAM4 IMPG1 ATP13A5 SMARCC1 SLC26A8 TNN NPPA ARFGAP3 MMP12 DEFB131B
IER5L FIBIN AOC2 UPB1 HRC PIWIL3 RUMY3 SAXO5 C10orf90 CATSPERZ HBA2 SCNN1A CD302 SYVN1 PATE1 PRMT5 GUCY2D PTP4A1 CNTN3 OIT3 HGS FGF8 GPR179 LRRC19 DLK2
VKORC1L1 OLFML2A RNF17 LIME1 CRYGN CFAP99 H4C13 MAFA MAPK8IP2 ARSI PLA1A POMC SCN2A ZNF492 PPP4R3B PKD1L1 TRA2A PFN4 TNFRSF13C TERT LECT2 MYOCOS SRBD1 GMCL1 SLC39A11
STMND1 TOMM40L DKK2 EVPL PARP8 CD226 FGF10 CHRD PCDHGC3 CALHM6 PCDHA1 MSMP RTBDN NLRP6 CFAP77 KLK7 H3C13 SGMS2 WNT6 ATCAY PCDHGB6 SLC38A8 PHTF1 HCLS1 NOL3
CNGB1 EBF3 COLEC11 PTGS2 KCNA6 ADCY4 LRSAM1 NCR3LG1 NEUROD1 UBL4A H3C4 CFAP53 WFDC13 RUFY1 IL17C RCE1 MEOX2 UCMA FAM43B MMP9 CLDN5 LGALS8 CBLN3 SERPINA5 TCERG1L
SUGCT PCDHA5 ALKBH5 VWA5B2 MYOT PADI2 GAR1 RABGGTA HAPSTR2 PCDHB13 TGM7 ITIH6 PLCD1 ENPEP XK GABRQ P2RY2 PSMB9 RARS1 GOLGA8T MYADML2 LYG2 TDRD6 MBOAT4 FAM178B
ARMC5 GPR50 FLACC1 GPR171 IL23A HTR4 PTH TMEM88 BTNL9 PCDHB6 CFAP20DC LRCOL1 ASMT TERB1 CHM BCO1 C2CD4D ESR1 RAB27B CR1 INSM1 SDR42E2 RPF2 FMO2 PLK4
PCDHAC2 KLK1 CACNG3 USH1G ELAPOR1 CYP1B1 SMLR1 WASL MT1A SYNGAP1 RUNDC1 C22orf15 AQP8 SNTG2 LCP2 WNK2 TBCEL TRPV3 CACNG2 LOC122539214 ZEB1 FSHR LDHAL6A ACOX3 ITGAL
CD53 CDH8 SNTN KCNJ4 ABCA9 H2BC1 GYPB MAGIX HAS2 TBPL2 KIF26B LRRC38 PLIN4 ENTPD3 TYR USP6 GRAMD2A RIBC1 CIST1 TJP2 CNNM1 CCDC141 DUSP28 SPDYC SULT1A2
PNLIPRP3 TIMD4 SPMIP5 FAM186A GOLGA6L4 CXCR6 PRR22 CPLX1 C17orf100 RIPOR1 SPMIP10 CCR8 CYP4A22 ALDH3A1 SH3TC1 TXLNB SERPINE3 PI15 ARHGEF17 MRAP SAP25 ARHGAP29

Silenced gene: RPP14
